Set: CPC014 VCAP 24H-ei-247-10.0
Species: Homo sapiens
Database: Enrichr library LINCS L1000 Chem Pert
Set type: genes differentially expressed after treatment with a drug or compound
Resource: https://clue.io/

Up-regulated or higher (74):
- ZNF93 (zinc finger protein 93)
- MYL9 (myosin light chain 9)
- CES2 (carboxylesterase 2)
- AOX1 (aldehyde oxidase 1)
- DDX27 (DEAD-box helicase 27)
- SHB (SH2 domain containing adaptor protein B)
- ZZEF1 (zinc finger ZZ-type and EF-hand domain containing 1)
- ZPBP (zona pellucida binding protein)
- CCND2 (cyclin D2)
- CPNE6 (copine 6)
- CNIH1 (cornichon family member 1)
- P4HA2 (prolyl 4-hydroxylase subunit alpha 2)
- SPINK2 (serine peptidase inhibitor Kazal type 2)
- ANKRD36BP2 (ankyrin repeat domain 36B pseudogene 2)
- DICER1 (dicer 1, ribonuclease III)
- ACOX3 (acyl-CoA oxidase 3, pristanoyl)
- DBI (diazepam binding inhibitor, acyl-CoA binding protein)
- BSPRY (B-box and SPRY domain containing)
- INPP4B (inositol polyphosphate-4-phosphatase type II B)
- APBB2 (amyloid beta precursor protein binding family B member 2)
- DLG3 (discs large MAGUK scaffold protein 3)
- H2BC4 (H2B clustered histone 4)
- BNIP3L (BCL2 interacting protein 3 like)
- SPDL1 (spindle apparatus coiled-coil protein 1)
- PLSCR3 (phospholipid scramblase 3)
- ZNHIT1 (zinc finger HIT-type containing 1)
- TCP10L3 (t-complex 10 like 3 (pseudogene))
- ZYX (zyxin)
- DNAJC24 (DnaJ heat shock protein family (Hsp40) member C24)
- CREBL2 (cAMP responsive element binding protein like 2)
- ZNF586 (zinc finger protein 586)
- ZSCAN12 (zinc finger and SCAN domain containing 12)
- GUCA1A (guanylate cyclase activator 1A)
- WNT7A (Wnt family member 7A)
- PNKP (polynucleotide kinase 3'-phosphatase)
- APOO (apolipoprotein O)
- SOX11 (SRY-box transcription factor 11)
- PCM1 (pericentriolar material 1)
- CCND3 (cyclin D3)
- CEP104 (centrosomal protein 104)
- ZSCAN16 (zinc finger and SCAN domain containing 16)
- PSG6 (pregnancy specific beta-1-glycoprotein 6)
- ZNF839 (zinc finger protein 839)
- CALCA (calcitonin related polypeptide alpha)
- ZNRF4 (zinc and ring finger 4)
- PTPN6 (protein tyrosine phosphatase non-receptor type 6)
- HBS1L (HBS1 like translational GTPase)
- REG1CP (regenerating family member 1 gamma, pseudogene)
- KAT6A (lysine acetyltransferase 6A)
- COL4A6 (collagen type IV alpha 6 chain)
- FAM131B (family with sequence similarity 131 member B)
- KLHL21 (kelch like family member 21)
- ZP2 (zona pellucida glycoprotein 2)
- CCDC9 (coiled-coil domain containing 9)
- UBE3B (ubiquitin protein ligase E3B)
- FHL2 (four and a half LIM domains 2)
- ITGA6 (integrin subunit alpha 6)
- NREP (neuronal regeneration related protein)
- BFSP2 (beaded filament structural protein 2)
- ABCF1 (ATP binding cassette subfamily F member 1)
- POLR1HASP (POLR1H antisense, pseudogene)
- ZNF84 (zinc finger protein 84)
- HNRNPD (heterogeneous nuclear ribonucleoprotein D)
- ZZZ3 (zinc finger ZZ-type containing 3)
- PDE4DIP (phosphodiesterase 4D interacting protein)
- ADCY2 (adenylate cyclase 2)
- DAXX (death domain associated protein)
- PPP2R5B (protein phosphatase 2 regulatory subunit B'beta)
- ZRSR2 (zinc finger CCCH-type, RNA binding motif and serine/arginine rich 2)
- PHGDH (phosphoglycerate dehydrogenase)
- ASMT (acetylserotonin O-methyltransferase)
- DIP2C (DIP2 acetate--CoA ligase C (putative))
- ODR4 (odr-4 GPCR localization factor homolog)
- GRB10 (growth factor receptor bound protein 10)

Down-regulated or lower (54):
ACSBG1, ADCY9, ADI1, ADM, APBA3, ASAH1, ATP6V0E1, BCAP29, BTN2A1, CAND2, CCNF, CD320, CDC20, CDH9, CDKN2D, CEP68, CLCN6, CLEC11A, CORO1A, CYLD, DNASE2, DTX2, DYRK1B, EMCN, FERMT2,
FEZ2, FMO6P, FN1, GABRG2, GJD2, H2BC8, HOXA5, IDH1, IER3IP1, IFT122, IGFALS, IL16, IL17RC, ITGA7, JCHAIN, NUP210, PLS1, PPP2R5D, PROS1, SKP1, SMIM7, SNHG20, TMEM109, TRAM2, UFM1,
ZWILCH, ZWINT, ZXDB, ZXDC
